Gene list: XRK3F2_NCI-H2122
Species: Homo sapiens
Database: Harmonizome dataset Tahoe Therapeutics Tahoe 100M Perturbation Atlas
Description: XRK3F2 perturbation in NCI-H2122 cell line (Tahoe Therapeutics)
Set type: drug perturbation
Association: gene-drug perturbation associations by differential expression of gene following drug perturbation
Measurement: gene expression by RNA-seq

Increased expression (100):
- TXNRD1 (thioredoxin reductase 1)
- DSCAM (DS cell adhesion molecule)
- PDE4D (phosphodiesterase 4D)
- NIPBL (NIPBL cohesin loading factor)
- SMOC1 (SPARC related modular calcium binding 1)
- RAD51B (RAD51 paralog B)
- CEMIP (cell migration inducing hyaluronidase 1)
- LAMC2 (laminin subunit gamma 2)
- AGAP1 (ArfGAP with GTPase domain, ankyrin repeat and PH domain 1)
- GALNT2 (polypeptide N-acetylgalactosaminyltransferase 2)
- FTL (ferritin light chain)
- HLA-A (major histocompatibility complex, class I, A)
- MUC13 (mucin 13, cell surface associated)
- B2M (beta-2-microglobulin)
- LAMB3 (laminin subunit beta 3)
- SLC38A2 (solute carrier family 38 member 2)
- ACTN4 (actinin alpha 4)
- LIMCH1 (LIM and calponin homology domains 1)
- KIF5B (kinesin family member 5B)
- PPP1R15A (protein phosphatase 1 regulatory subunit 15A)
- EXT1 (exostosin glycosyltransferase 1)
- LAMA4 (laminin subunit alpha 4)
- HMGA2 (high mobility group AT-hook 2)
- FMNL2 (formin like 2)
- DDX17 (DEAD-box helicase 17)
- PTMA (prothymosin alpha)
- VCL (vinculin)
- GRB10 (growth factor receptor bound protein 10)
- GPHN (gephyrin)
- SLC7A2 (solute carrier family 7 member 2)
- METTL15 (methyltransferase 15, mitochondrial 12S rRNA N4-cytidine)
- HSP90AA1 (heat shock protein 90 alpha family class A member 1)
- SDCBP (syndecan binding protein)
- MYO1E (myosin IE)
- RAB10 (RAB10, member RAS oncogene family)
- COPB2 (coat protein complex I subunit beta 2)
- NFE2L2 (NFE2 like bZIP transcription factor 2)
- DENND1A (DENN domain containing 1A)
- LMO7 (LIM domain 7)
- SQSTM1 (sequestosome 1)
- VTI1A (vesicle transport through interaction with t-SNAREs 1A)
- BCL2L1 (BCL2 like 1)
- JUN (Jun proto-oncogene, AP-1 transcription factor subunit)
- RPL26 (ribosomal protein L26)
- AFF1 (ALF transcription elongation factor 1)
- SPIDR (scaffold protein involved in DNA repair)
- PMAIP1 (phorbol-12-myristate-13-acetate-induced protein 1)
- TLK1 (tousled like kinase 1)
- ISG15 (ISG15 ubiquitin like modifier)
- MYO10 (myosin X)
- USP47 (ubiquitin specific peptidase 47)
- SMYD3 (SET and MYND domain containing 3)
- FAM13A (family with sequence similarity 13 member A)
- MGAT5 (alpha-1,6-mannosylglycoprotein 6-beta-N-acetylglucosaminyltransferase)
- ARHGAP21 (Rho GTPase activating protein 21)
- ZNFX1 (zinc finger NFX1-type containing 1)
- DDX5 (DEAD-box helicase 5)
- FNBP4 (formin binding protein 4)
- PRDM1 (PR/SET domain 1)
- GRAMD1B (GRAM domain containing 1B)
- STEAP4 (STEAP4 metalloreductase)
- UQCRB (ubiquinol-cytochrome c reductase binding protein)
- ATP2A2 (ATPase sarcoplasmic/endoplasmic reticulum Ca2+ transporting 2)
- ZBTB43 (zinc finger and BTB domain containing 43)
- CLASP2 (cytoplasmic linker associated protein 2)
- TENT5A (terminal nucleotidyltransferase 5A)
- NAP1L4 (nucleosome assembly protein 1 like 4)
- RORA (RAR related orphan receptor A)
- LSAMP (limbic system associated membrane protein)
- RALY (RALY heterogeneous nuclear ribonucleoprotein)
- EGR1 (early growth response 1)
- TAF15 (TATA-box binding protein associated factor 15)
- INHBA (inhibin subunit beta A)
- C6orf132 (chromosome 6 open reading frame 132)
- MLEC (malectin)
- FBXO32 (F-box protein 32)
- CFLAR (CASP8 and FADD like apoptosis regulator)
- SLC12A2 (solute carrier family 12 member 2)
- SNTB1 (syntrophin beta 1)
- RIGI (RNA sensor RIG-I)
- FRY (FRY microtubule binding protein)
- WNK1 (WNK lysine deficient protein kinase 1)
- ZFHX3 (zinc finger homeobox 3)
- FHIT (fragile histidine triad diadenosine triphosphatase)
- PTK2 (protein tyrosine kinase 2)
- PICALM (phosphatidylinositol binding clathrin assembly protein)
- DTNA (dystrobrevin alpha)
- KYNU (kynureninase)
- RAI14 (retinoic acid induced 14)
- PLOD2 (procollagen-lysine,2-oxoglutarate 5-dioxygenase 2)
- RPL8 (ribosomal protein L8)
- IGF2BP2 (insulin like growth factor 2 mRNA binding protein 2)
- ERBIN (erbb2 interacting protein)
- ITGA5 (integrin subunit alpha 5)
- PTP4A2 (protein tyrosine phosphatase 4A2)
- ATG14 (autophagy related 14)
- GNAQ (G protein subunit alpha q)
- REEP3 (receptor accessory protein 3)
- RNF149 (ring finger protein 149)
- RPL38 (ribosomal protein L38)

Decreased expression (100):
GAPDH, KRT17, HSP90B1, ANXA2, VIM, ERRFI1, NDRG1, PTPN12, IGF2, HSPA5, PITPNC1, NAMPT, NCOA3, TMSB10, SLMAP, PABPC1, FN1, AKAP13, KMT2C, LPP, SERPINE1, ITGA2, FLNB, KTN1, GPRC5A,
RUNX1, COPA, MAGI2, ACTG1, YWHAZ, P4HB, MKLN1, PRRC2C, RAB1A, ASPH, AP3B1, PGK1, QKI, FNDC3B, RPS6, CANX, ATXN1, ENO1, EZR, CALU, ATP2C2, PARP4, SRPK2, ESYT2, HERC4,
BAIAP2L1, TRA2A, TPM4, BAZ2A, PLCB1, CXCL8, KPNB1, RPL11, CTNNA1, PKM, PHF21A, FNDC3A, ADAMTS6, CYTH1, UBA6, ZFAND3, RPL19, PAFAH1B1, TRIO, TSC22D2, CDH13, IGFBP3, RPL32, MUC16, RPLP0,
SF3B1, TOP1, HIVEP2, KANSL1, RPL34, RTN4, NFAT5, LAMB1, MEF2A, ANXA1, CCDC6, SLC25A37, HBP1, ARHGEF4, TPT1, GBE1, RBM5, GDF15, LOC112694756, BTG1, S100A9, GPC6, RPL9, CLINT1, SOS2
